PTB1
Homo sapiens, Enrichr library LINCS L1000 Chem Pert Consensus Sigs

Set type: genes differentially expressed after treatment with a drug or compound
Resource: https://maayanlab.cloud/sigcom-lincs/#/Download

Up-regulated or higher (248):
PRAME, LAMA4, ELAC2, MNDA, TPD52L1, PDAP1, AEBP1, CDK2, FEN1, TOP2A, CD99, PRKACA, CDCA3, ID1, GINS1, FANCA, CADM1, UBE2S, ALOX5, SNRNP70, SPON1, MPPED2, ZWINT, P4HB, ITPR1,
PLAU, PTBP1, MCM2, TPM4, FKBP4, NLRP2, LPAR6, PLA2G4A, ACTN4, TIMELESS, STMN1, FGFR2, FARP1, OIP5, EDN3, TFF1, MDFIC, FXYD5, FMOD, USP13, STIMATE, ATP10D, HOXC6, PAK4, TFAP2A,
HMOX2, TLE4, PTGER4, MSL1, PYGB, HSPA2, STAT6, MYO10, NCALD, MYBL2, SRSF1, NR2F2, TSPYL5, TMSB15A, ITGA6, TMEM158, DTL, PCSK1N, DNAJA1, CARHSP1, EGFL6, MCM3, HOXB7, FBXL14, NEBL,
GOLM1, ABHD3, UBA1, PRC1, TRIM28, PA2G4, CD40, FGF13, NPIPB3, MMP12, RAD51AP1, ASPH, EGR3, NRGN, GANAB, IRF8, NCAPH, TGFBI, NDNF, AZGP1, LPXN, PHLDA2, STX1A, MS4A1, MCM5,
CCNA2, RRM2, SIDT2, TMED9, MYO5C, DDX11, LEF1, HSPE1, MRPS12, CD200, TPSB2, AHNAK, ELP1, EMP1, PRPF19, ARNT2, GABRP, ELAVL1, NDRG2, PLCXD1, QPCT, CUX1, HSPA8, NIT1, ASPM,
ORC1, CCR2, SOSTDC1, HSPH1, MYBL1, HAPLN1, PPP3CA, DHFR, RNF128, FABP7, SLC5A6, EIF4G1, PFAS, PON3, DAPK1, NASP, PRKACB, FLNA, ZNF589, FXYD3, NRN1, NRP1, BNC2, HBB, MCM10,
ALDH1A1, LYST, CDC6, MMP7, HS3ST1, BUB1B, CS, MAPK1IP1L, NT5DC2, SLC6A8, EML3, CYB5R2, FOXM1, CBX6, LTF, DNMT1, NCAPD3, VCP, CDC20, HSP90AA1, CLDN8, DNAJA3, PKM, NEMP1, CST3,
UNG, FOSB, HOXA10, ALDH1A2, VAMP1, RRM1, NRCAM, ABHD10, GPM6B, AURKB, SMC2, CA2, HPGD, ESYT1, ACADVL, ARHGAP44, EIF5A, JAK2, SIRPA, TCN1, DNAJC11, CRYBG1, F13A1, CDC37, CD83,
PTGS2, CHGB, MKI67, SMARCA2, EFHD1, UBAP2, MPDU1, ASF1B, SFRP1, SHC1, COL1A2, SMAGP, ID2, VSNL1, NCAPD2, GTSE1, TACSTD2, MAL, CADPS2, TMPO, SLC18A2, SHCBP1, CLSTN1, COL10A1, SPINT2,
ACTN1, PDE4B, COLEC12, MOXD1, EEF1A2, RABEP2, SEMA3C, ATAD2, DUT, NETO2, AQP1, EGR2, TFAP2C, NR4A1, PLK1, SLC16A1, PAX5, COL2A1, CCNB1, MKNK1, MRPL12, HNRNPA2B1, RNH1

Down-regulated or lower (247):
ABCC3, ACKR3, ACTA2, AGAP1, AGT, AHNAK2, AKR1C2, AKR1C3, ANGPTL2, APPBP2, AQP3, ARMCX6, ASAH1, ASNS, ASPN, ASS1, ATF3, ATRAID, BBOF1, BCAT1, BCL3, BNIP3L, BRD8, C1R, C1S,
C3, CAMLG, CAT, CCDC90B, CCL20, CCNG1, CD9, CDKN1A, CDKN1B, CDYL, CETN2, CFB, CHAC1, CHIC2, CLDN10, CLEC3B, CLGN, CLU, COX7A2, COXFA4, CP, CPNE1, CPS1, CRIP1, CRISP3,
CRY1, CTH, CTSG, CTSK, CUTA, CXCL14, CYBRD1, CYFIP2, CYP51A1, DDB2, DDIT3, DDIT4, DDR2, DEFB1, DEPP1, DIPK1A, DMBT1, DNAJB9, DNAJC12, DUSP11, ELN, FABP1, FADS1, FGG, FGL1,
FKBP9, FNTA, GPX3, GPX4, GSTM3, GTF2B, GTF2IRD1, HAMP, HBP1, HES1, HIVEP1, HMOX1, HNRNPH2, HNRNPL, HP, HSD17B7, HTRA1, ICAM2, ICAM3, IDI1, IFI6, IFITM1, IFITM2, IFRD1, IFT20,
IGLL1, INSIG1, IRF1, ITGAV, JCHAIN, KCMF1, KCNE4, KHDRBS3, KLHDC2, KLHL24, KLK10, KLK11, KRAS, KRT14, KRT23, LAGE3, LCN2, LGALS4, LPL, LST1, LY96, LYPD1, LYPLA1, LYRM1, MAB21L1,
MARCKS, MEIS1, METTL5, MLF1, MMD, MRPS10, MRPS30, MSMO1, MTHFD2, MYL12B, MYL5, NAMPT, NAT1, NFE2L2, NINJ2, NME7, NNMT, NOP53, NPC1, NPC2, NR1D2, NRIP1, NUP54, NUTF2, OARD1,
OAT, OPTN, OSER1, OXTR, PAEP, PAIP1, PCK1, PCK2, PDCD4, PDE1A, PDGFA, PDLIM3, PDZD8, PFN2, PHGDH, PHYH, PIK3IP1, PIPOX, PIR, PJA2, PKIG, PLAAT4, PLAT, PLCB3, PLK2,
PNMA1, PNMA2, PPIC, PRDX4, PRKCI, PSMD10, PSME1, PSPH, PTP4A2, QPRT, RALA, RB1CC1, RFK, RGS5, RIT1, RLF, RNF19B, RNMT, RPA3, RPS27L, RPS5, S100A14, S100A9, SCD, SDS,
SEC24A, SERPINB1, SERPINB6, SESN1, SGMS1, SIRT1, SKP1, SLC30A1, SLC7A11, SMAD3, SNX6, SORT1, SOS2, SQSTM1, SRGN, SSR4, ST3GAL1, STK26, SURF1, TBC1D8, TES, TIMP4, TM4SF1, TMEM135, TMEM38B,
TMEM59, TMOD1, TNFRSF10B, TP53BP2, TRIM29, TRIO, TSC22D3, TSPAN12, TSPAN3, UAP1, UCP2, UFM1, VAT1, VEGFA, VEZF1, VNN1, WDR45, XBP1, YPEL5, ZBTB18, ZMYM2, ZNF217
